Gene list: Naproxen-10 mg/kg in Corn Oil-Rat-Kidney-1d
Species: Rattus norvegicus
Database: Enrichr library DrugMatrix
Set type: genes differentially expressed in rat or human cells and tissues after a compound
Resource: https://ntp.niehs.nih.gov/drugmatrix/

Up-regulated or higher (377):
Map3k12 Rida Lad1 Rnasek Gamt Odc1 G0s2 Sorbs1 Glb1 Bmp4 Tst Tsc22d1 Dab2ip Iah1 Igfbp3 Aadat Snn Pold4 Glmp Selenbp1 Lmcd1 Pbld1 Ninj1 Nedd4 C1qc
Trappc6a Tmem248 Isyna1 Ddx1 Dcxr Rpl10 Cd74 Gda Ubr4 Adora3 Acaa2 Cisd1 UGT1A6 Chd4 Fth1 Cxcl12 Snx33 Hipk2 Herpud1 Hnrnpa1 Decr1 Akr1a1 Slc22a1 Khk Egf
Slc22a2 Hspa8 Cyp4f6 Ezh1 Pmpca Col6a3 Prlr Glul Terf2ip Sptbn1 Ubqln4 Acat1 Fbp1 Tagln2 Baat Atp6v1a LOC100125365 Gsta2 Eps8 Gabarap Slc25a10 Hand1 Vkorc1 Rnf181 Os9
Aif1 Uap1l1 Ptpn18 Ppp2cb Psmb7 Epcam Jchain Fmo3 Sypl1 Stmn1 Trak2 Pyroxd2 Stard7 Grhpr Lrp1 Mims1 Churc1 Slc25a45 Slc6a8 Mfge8 Cstb Hnmt Id3 Rpl39 Mag
Apoe Atp6v1c2 RT1-Da Cnppd1 Glod5 Med25 Cyp4b1 Nudt4 Acadvl Acta2 Mgat4b Ndufs7 Timm8a1 Zfp36l2 Stard10 Aspa Tmed2 Gclc Rab3ip Rab29 Fxyd2 Nr1h3 Tfg Atp5f1a Hnrnpu
Cndp1 Plekhb2 Nit2 Ctdsp1 Kdelr1 Slc22a18 Rab11fip5 Spp1 Fbxw11 Pecr Tulp3 Slc37a4 Med1 Haao Tnfsf12 Pah Pigu Ibsp Ctsd Bri3 Ethe1 Pnpla2 Pcmtd2 Myh9 Prph
Fkbp5 Pck1 Sdcbp Isoc2b Zeb1 Clta Wsb2 Mgat3 Etf1 Abcc4 Osgin1 Chd1l Slc25a25 Mmp9 Prodh2 Dpp7 Abca2 Rab11b Ddc Anpep Oxa1l Ewsr1 Camk2n1 Wnk1 Eif4a1
Msrb1 Clk2 Fhl1 Nit1 Atp5mc1 Prodh1 Cela1 Hpn Tpsb2 Hadhb Plbd2 Gsr Slc7a9 Smc3 Rps15 Usp21 Klf9 Etfb Slc4a4 Mmp2 Ccdc12 Nop53 Atp6v0b Lamp1 Hexa
Scoc Psmc2 Ndufb10 Mat2b Rad23b Gclm Tomm22 Hddc3 Usp2 Plpp2 Chst10 Bsg Wbp2 Map2k5 Lrpap1 Vdr Dio1 Snip1 Xylb Atp5mc3 Edf1 Tns1 Sparc Itm2c Prss8
Atp5f1c Tmem223 Hipk1 Smco4 Ak3 Cox7b Tmem252 Srsf5 Slc7a12 Psme4 Hmga2 Mrfap1 Tff3 Cxxc5 Nrep Acsl3 Eef2 G6pc1 Septin4 Auh Hdac6 Csrp1 Slc27a2 Nherf1 Atp5f1d
Dgkg Hcfc1r1 Krt7 Rbm39 Mgp LOC103690178 Folr1 Rpsa Nptxr Gldc Mgll Dazap1 Pkp4 Cp Lyz2 Pip5k1c Rps20 Tardbp Dapk1 Acp2 Tsc22d4 LOC366772 Plcg1 Popdc2 Ip6k1
LOC690109 Mcrip2 Abhd14b Col4a5 Son Ube2b Rmnd5a Cox7a2l Txnip Psmd2 Galnt11 Nat8f3 Hacl1 Irf2bpl Adamtsl4 Nlgn2 Mpp1 Maf1 Mccc1 Cpt1a Zfp36l1 Retsat Pklr Trim28 Atp1b1
Crtap Ppp2ca Slc14a1 Ephx1 Ltbp4 Fcna Slco2b1 Slc3a1 Mgat1 Plpbp Rhbdf1 Btbd2 Emc3 Taldo1 Ctsh Tln1 Rps11 Abhd17c Ppm1a Mpc1 Cyb5a Mrps5 Dpp4 Tprg1l Serping1
Atp2b1 Rab24 Gspt1 Slco1a1 Furin Sars1 Tmcc2 Tmlhe Suclg1 Gars1 Cth Hao2 C10h5orf15 Agtrap Etnk1 Gdi2 Snx5 Pkd2 Sdhb Lamp2 Cnot10 Tpcn1 Rtl8a Gpr21 Selenop
C20h6orf136 Slc48a1 Entrep3 Slc6a18 Thnsl2 Tacr1 P4hb Comt Slpi Mbd3 Raly Fam20c Pabir1 Ubqln1 Larp4b Tmem205 Gstt3 Anxa5 Mif Ldhd Ptcd3 Hspa5 Paxx Copb2 Elovl1
Prelid1 Crat

Down-regulated or lower (223):
Fbxo22, Clns1a, Psph, Arl2bp, Pdcd6ip, Kcna2, LOC302085, Cops9, Ccng1, Araf, Kansl2, Hprt1, Rufy1, Lmbrd1, Thap4, Agrn, Eef1b2, Lrp2, Serf2, Nipsnap1, Ndufa5, Sostdc1, Echdc2, Haus4, Defb1,
Dusp7, Emc6, Manba, Apcs, Calb1, Prdx1, Gatad1, Rps10, Psmg1, Rps8, Kdelr2, Ndufb11, Hdhd2, Psme1, Slc25a3, Vps29, Grn, Pdia5, Osbpl9, Adprs, Timm23, Fads1, Tceal9, Stt3b, Clpx,
Tmem128, Dph3, Psmc1, Id2, Ap2m1, Igfbp5, St3gal6, Coq7, Rack1, Mmp14, Sesn1, Tmem50a, Phpt1, C1qbp, Cr1l, Csde1, Gpx3, Rps3a, Snrpel1, Btbd1, Ndufaf8, Rnf128, Atp5mf, Src, Lamtor1,
Mal2, Ccni, Ndufb7, Nme1, Tubb4b, Bkgd, Fmc1, Calm3, Acd, Ctsl, Nr1h4, Tsc2, Atp5po, Tmem256, Tmem218, Ndufa10l1, Dao, Jtb, Rpl32, RGD1565157, Rarres2, Zfyve21, Fmo1, Inmt, Pop5,
Cdo1, RGD1561181, Grpel1, Ppp1r1a, Prdx2, Ubl3, Psma2, Gsta3, Ccnt2, Dram2, S100a4, Cox5a, C18h18orf32, Mtch2, Rps17, Psma4, Hsbp1, Nme2, Mrpl18, Psma6, Polr2g, Rab17, Cyp4a8, Rnls, Dcn,
Pnrc2, Hbs1l, Gbe1, Itpa, LOC100910973, Calm2, RGD1564906, Uqcrc2, Cox19, Spp2, Ndufb5, Rbis, Kl, Ces1c, Pnrc1, Setd1a, Slc39a10, Mrpl42, S100a16, Fibp, Lypla2, Mdh2, Bzw1, Anapc5, Tbca,
Sert1, Sod1, Pgcka1, Upb1, Rpl6, Dnajc15, Bmal1, Hspe1, Rpl35a, Vdac2, Tmed7, Washc3, Mrpl17, Ndrg1, Slc16a1, Akr1b1, Acox1, Palm2akap2, Cops4, Atp5pb, Tspan12, Flna, Babam2, Mtarc2, Cdc42,
Ldha, Akr7a3, Pdzk1ip1, Nek7, Dnttip2, Txn1, Slc31a2, Smad5, Sub1, Tpt1, Wscd1, Cnn3, Tmed9, Unc50, Fam98a, Gc, Pgam1, Kat2b, Pttg1ip, Rheb, Calml4, Ppp3ca, Thada, Gstp1, Dynll1,
Acadl, Gapvd1, Ephx2, Rpl12, Slc25a30, Rps6, Agxt2, Slc22a12, Phkg2, Luc7l2, Cltrn, Pcolce, Pole4, Atp6ap2, Ahcy, Nedd8, Cox14, Prp2, Zmat2, Eif4g2, Plac8, Mrpl16, Cd63
